Set: CPC012 MCF7 24H-BRD-A41250203-10.0
Species: Homo sapiens
Database: Enrichr library LINCS L1000 Chem Pert
Set type: genes differentially expressed after treatment with a drug or compound
Resource: https://clue.io/

Up-regulated or higher (139):
HSPA13, PRC1, HLTF, HMX1, SYNGR3, IL16, BLVRB, ADCYAP1, RARB, CAPRIN1, C6orf62, EPHA3, HINT1, MELK, CCNB1, CD81, LILRB3, FAM234B, RFPL2, KCNK7, KHDRBS3, ABCA3, APOE, ANKRD12, PKP3,
CLU, PTGES, SLC25A14, CHD5, HUS1, ALDOB, CFH, ARHGAP25, MIA2, DPM2, VWA7, SPIDR, DLGAP2, INVS, HLF, ADRA1A, ANP32A, CCND2, CCR9, GBE1, DERA, SLC29A1, AASS, GYG2, SH3BP5,
DYNLT1, EP300, CEP68, ZNF586, KCNN1, ELAC2, PPP6R1, NPR2, AKR1A1, DNTTIP2, IGHM, KNL1, ABCA1, TM2D3, RFX1, FBXO24, ENSA, DDX60, ESR1, SMC1A, UBQLN2, NOX4, ERGIC3, INPP5D, DDX28,
HTR3A, ANKRA2, HEMK1, AKIRIN2-AS1, CAPZA2, ST3GAL6, CCKAR, TFPI, LYRM1, CACNA1D, TNFAIP8, MVB12B, SPICE1, DICER1, CCL25, CLN3, APEH, BNC2, NPM1, EDEM3, AGO2, KAT7, HSPH1, PTK2B, L1CAM,
CACNA1B, BMP7, HERC6, LOX, PODNL1, ARID1A, IQGAP1, PRPF18, HNF4G, CRKL, ETV2, LOXL1, DNAI2, PRY, OSGIN1, HEBP1, SPACA9, HNRNPDL, RABL6, RBPMS, DHPS, PPP2R5D, MSX1, ATP6V0A2, RNF34,
AZGP1P1, CYLD, MPIG6B, RHOV, DTL, CALU, BAP1, ECI2, DDX31, ERLIN1, AURKA, GMPPA, LAMP2, KPNA6

Down-regulated or lower (130):
- KCNMA1 (potassium calcium-activated channel subfamily M alpha 1)
- KIR2DS5 (killer cell immunoglobulin like receptor, two Ig domains and short cytoplasmic tail 5)
- KEAP1 (kelch like ECH associated protein 1)
- SATB1 (SATB homeobox 1)
- IARS2 (isoleucyl-tRNA synthetase 2, mitochondrial)
- ADK (adenosine kinase)
- CASP10 (caspase 10)
- LRRC41 (leucine rich repeat containing 41)
- DNAH6 (dynein axonemal heavy chain 6)
- AFF1 (ALF transcription elongation factor 1)
- HAUS6 (HAUS augmin like complex subunit 6)
- WSB1 (WD repeat and SOCS box containing 1)
- TBC1D31 (TBC1 domain family member 31)
- C14orf93 (chromosome 14 open reading frame 93)
- ELAVL4 (ELAV like RNA binding protein 4)
- CYP1A1 (cytochrome P450 family 1 subfamily A member 1)
- FTSJ1 (FtsJ RNA 2'-O-methyltransferase 1)
- CERS2 (ceramide synthase 2)
- ZMYM2 (zinc finger MYM-type containing 2)
- ALDH3B1 (aldehyde dehydrogenase 3 family member B1)
- GPR161 (G protein-coupled receptor 161)
- DUSP3 (dual specificity phosphatase 3)
- EFCAB14 (EF-hand calcium binding domain 14)
- ITGA7 (integrin subunit alpha 7)
- ARF1 (ARF GTPase 1)
- PSMB4 (proteasome 20S subunit beta 4)
- TPD52L2 (TPD52 like 2)
- SPAG7 (sperm associated antigen 7)
- RETREG2 (reticulophagy regulator family member 2)
- LINC01565 (long independently transcribed non-coding RNA 1565)
- TGFBR2 (transforming growth factor beta receptor 2)
- ATP6V1D (ATPase H+ transporting V1 subunit D)
- JADE2 (jade family PHD finger 2)
- DNAJC4 (DnaJ heat shock protein family (Hsp40) member C4)
- CSGALNACT2 (chondroitin sulfate N-acetylgalactosaminyltransferase 2)
- ARL6IP4 (ARF like GTPase 6 interacting protein 4)
- ARHGAP35 (Rho GTPase activating protein 35)
- COLEC11 (collectin subfamily member 11)
- TARBP1 (tRNA guanosine 2 -O-methyltransferase TARBP1)
- ARRB2 (arrestin beta 2)
- ELK4 (ETS transcription factor ELK4)
- COPB2 (coat protein complex I subunit beta 2)
- ERBB2 (erb-b2 receptor tyrosine kinase 2)
- ATG2B (autophagy related 2B)
- SLC45A2 (solute carrier family 45 member 2)
- EMC9 (ER membrane protein complex subunit 9)
- BBS10 (Bardet-Biedl syndrome 10)
- PSME1 (proteasome activator subunit 1)
- ATP9A (ATPase phospholipid transporting 9A)
- GPD2 (glycerol-3-phosphate dehydrogenase 2)
- ABHD2 (abhydrolase domain containing 2, acylglycerol lipase)
- CAPN9 (calpain 9)
- CDC25A (cell division cycle 25A)
- PLK1 (polo like kinase 1)
- ATP2A3 (ATPase sarcoplasmic/endoplasmic reticulum Ca2+ transporting 3)
- TNFRSF4 (TNF receptor superfamily member 4)
- DRG1 (developmentally regulated GTP binding protein 1)
- FN3K (fructosamine 3 kinase)
- DCP1A (decapping mRNA 1A)
- UFM1 (ubiquitin fold modifier 1)
- DEGS1 (delta 4-desaturase, sphingolipid 1)
- EIF1 (eukaryotic translation initiation factor 1)
- HPN (hepsin)
- CCT5 (chaperonin containing TCP1 subunit 5)
- CACNG1 (calcium voltage-gated channel auxiliary subunit gamma 1)
- MTCL1 (microtubule crosslinking factor 1)
- HOXC5 (homeobox C5)
- CALCRL (calcitonin receptor like receptor)
- CRYAB (crystallin alpha B)
- POP4 (POP4 ribonuclease P/MRP subunit)
- CACNG2 (calcium voltage-gated channel auxiliary subunit gamma 2)
- FBXO11 (F-box protein 11)
- STAT5B (signal transducer and activator of transcription 5B)
- PMS2P1 (PMS1 homolog 2, mismatch repair system component pseudogene 1)
- HLA-DMA (major histocompatibility complex, class II, DM alpha)
- GAR1 (GAR1 ribonucleoprotein)
- PIGB (phosphatidylinositol glycan anchor biosynthesis class B)
- ADD3 (adducin 3)
- ID2 (inhibitor of DNA binding 2)
- CCDC40 (coiled-coil domain 40 molecular ruler complex subunit)
- MNAT1 (MNAT1 component of CDK activating kinase)
- APAF1 (apoptotic peptidase activating factor 1)
- CDHR5 (cadherin related family member 5)
- TIMM17B (translocase of inner mitochondrial membrane 17B)
- TRAPPC6A (trafficking protein particle complex subunit 6A)
- CAPN2 (calpain 2)
- TIAM1 (TIAM Rac1 associated GEF 1)
- FRZB (frizzled related protein)
- EGFR (epidermal growth factor receptor)
- LAMP1 (lysosome associated membrane protein 1)
- MSH6 (mutS homolog 6)
- SRC (SRC proto-oncogene, non-receptor tyrosine kinase)
- DSP (desmoplakin)
- CHRNA4 (cholinergic receptor nicotinic alpha 4 subunit)
- ACOX1 (acyl-CoA oxidase 1)
- AGK (acylglycerol kinase)
- ZNF451 (zinc finger protein 451)
- CALM3 (calmodulin 3)
- FBRS (fibrosin)
- CD33 (CD33 molecule)
- DBP (D-box binding PAR bZIP transcription factor)
- KIAA0753 (KIAA0753)
- DNAH17 (dynein axonemal heavy chain 17)
- EIF1AX (eukaryotic translation initiation factor 1A X-linked)
- GOLGB1 (golgin B1)
- GP2 (glycoprotein 2)
- CSTF1 (cleavage stimulation factor subunit 1)
- KIR2DS2 (killer cell immunoglobulin like receptor, two Ig domains and short cytoplasmic tail 2)
- ADAM5 (ADAM metallopeptidase domain 5 (pseudogene))
- CD93 (CD93 molecule)
- WDR83OS (WD repeat domain 83 opposite strand)
- CTTN (cortactin)
- DMD (dystrophin)
- ANXA2P3 (annexin A2 pseudogene 3)
- IHH (Indian hedgehog signaling molecule)
- CCDC33 (coiled-coil domain containing 33)
- FBN1 (fibrillin 1)
- CFAP410 (cilia and flagella associated protein 410)
- CCL18 (C-C motif chemokine ligand 18)
- ASMT (acetylserotonin O-methyltransferase)
- CHAD (chondroadherin)
- CLEC5A (C-type lectin domain containing 5A)
- RAB27A (RAB27A, member RAS oncogene family)
- ST3GAL5 (ST3 beta-galactoside alpha-2,3-sialyltransferase 5)
- CALHM2 (calcium homeostasis modulator family member 2)
- TOX4 (TOX high mobility group box family member 4)
- TOR1A (torsin family 1 member A)
- MPZL1 (myelin protein zero like 1)
- HLA-DRA (major histocompatibility complex, class II, DR alpha)
- ADRB2 (adrenoceptor beta 2)
